Profiling Laq Vs Control GSE145044 1
Mus musculus, Enrichr library RNAseq Automatic GEO Signatures Mouse

Study: GSE145044
Set type: genes differentially expressed between conditions of a GEO RNA-seq study

Up-regulated or higher (250):
Sln, Fundc1, Catip, Tbc1d15, Zfp869, Mamdc2, Tmx3, Slc5a11, Ptger2, Rbm18, Cap1, Gm11992, Cimap3, Cfap44, Etv1, Tob1, Apool, Tsg101, Dgkh, Vps29, Cct3, Pdcd10, Adamtsl1, Gm14434, Cers2,
Pwp1, Med6, H2-K1, Polr3k, Cpsf3, Fig4, Sf3b3, Glp1r, Rab40b, Actr6, Tmem212, Actr10, Tspan2, Srd5a1, Anapc4, Slain1, Tspan3, Odc1, Fam107b, Rmi1, Sdcbp, Cnp, Zfp715, Rhot1, Dgat2,
H2-Q1, C1galt1c1, Angptl6, Gm15899, Cfap161, Mpp1, Tmem9b, Kbtbd8, Zfp11, Rbm7, Mpped2, Cfap221, BC023829, Eml6, Lratd2, Drc12, Atp5pb, Cenpl, Pdk3, Ppp1cc, Klhl2, Saxo4, Foxj1, Magee2, Tprkb,
Vma21, Spag6l, Trim59, Zfp442, Tm2d3, Itfg1, Cdh26, Pex13, Lmo3, Hdc, Cacng5, Hopx, Tex15, Zfp667, Dynlrb2, Gorab, Tubgcp3, Togaram2, Spag8, Orc2, Stard6, Gstm7, Mmut, Hmgb1, Noct,
H2-D1, Ptp4a1, Degs1, Pkia, Gm8226, Yipf4, Cul4b, Fbxo25, Htr4, Slc39a4, Fam216b, Zfp60, Pramel12, Ss18, Exoc5, Cnmd, Phf11d, Rab5a, Ints14, Ppp1r17, Cdhr4, Gm12258, Gmpr, Hsd11b1, Tvp23b,
Dnajc19, Elmod1, Sec13, Otud6b, Brcc3, Actr3, Bloc1s1, Igfbpl1, Vbp1, Apoo-ps, Naa50, Cdhr3, Cd9, H2az2, Mcam, Sgpp1, Spryd7, Pappa, Stac, Cpox, Rap1a, Tspan15, Sqor, Rfx2, Gm13237,
Ufl1, Lin7c, Itgb6, Ctsz, Cd38, Crhr2, Cystm1, Gm32810, Chst15, Slc25a5, Gbp4, Eno4, Cecr2, Ppil4, Hdac2, Atad1, Tgtp1, Tmem106b, Lrp12, Lysmd3, Glis3, Cd82, Nipsnap2, Naprt, Synpr,
Arf4, Actb, R3hcc1l, Eif3e, Foxr2, Adamts4, Aif1l, Grb14, Etfrf1, Lbhd2, Ampd2, H3f3a, H2-Q6, 1110059E24Rik, Ppp3ca, Tafa5, Rnf2, Cnih1, Ccng2, H3f3b, Gm8203, Prdm16, Fst, Scfd1, 9530068E07Rik,
Gjb1, Eif3l, Insc, Ugt8a, Mios, Nhlrc2, Spaca9, Iigp1, Rab9b, Enpp4, Bag4, Drg1, Taf9b, Slc25a13, Casd1, Dstn, Ak7, Maml2, Dcun1d1, Stra6, Tmeff2, Usp25, Scrn3, Prrg1, Ermn,
Xk, Psmd14, Sumo3, Rdh14, Tmeff1, Zfp143, Hbb-bt, Ino80c, Cnih4, Axin1, Gm6356, Zfp382, Rbbp7, Alas2, Cdh8, RP24-160I20.1, Zfp937, Nek5, Wdr46-ps, Kbtbd7, H2bc4, Pomgnt2, Lgals3bp, Irgm2, Tgtp2

Down-regulated or lower (250):
Atp2b4, Lasp1, GM42742, Garnl3, Megf11, Plcd3, Nectin1, Arnt2, Slc36a1, Pitpnm1, Atp1b2, Cacna1i, Kiss1r, Scn1a, Cbln4, Necab3, Pcsk1n, Ptprt, Igfbp6, Qrfpr, Slc25a23, Gm10171, R3hdm2, Cdr1, Adarb1,
Slc25a18, Mtss2, Spata31f1d, Lipg, Scrt1, Kcnj9, Prg4, Ppp1r37, Lnx1, Kif21b, Grik5, Cd36, Resp18, Mllt6, Rims4, Rapgef1, Hrct1, Chrna4, Srcin1, Prrc2a, Tmem145, Prkg2, Wnt9a, Cep170b, Pde4d,
Adra1b, Cabp1, Ca10, Robo3, Trib1, Tnk2, Mrc2, Cbx6, Col5a1, Hectd4, Snapc4, Rora, Cacnb3, Mettl17, Nfic, Dhcr24, Rhbdf1, Ttbk1, Smpd4, Shc2, Hivep1, Col19a1, Stx1a, Ptpn4, Ccdc136,
BC030499, Camk1, GM9987, Mef2c, Rgs6, Cdc42bpb, Iqschfp, Ssbp3, Jund, Kcnk3, Cux2, Map3k6, Grk2, Camk2n2, Mfhas1, Myh7b, Ano8, Trim8, Gng4, Kctd16, Pip5k1c, Zc3h7b, Kcnb1, Wiz, Rell2,
Luzp2, Mpc1-ps, R3hdm1, Abhd8, Atp13a5, Cbln2, Caskin1, Smg1, Scaf1, Begain, Etv6, Zxda, Cic, Cdh22, Rab6b, Fmnl1, Plch2, Wipf2, Ncan, Map3k10, Trim66, C1qtnf4, Pla2g4e, Cdk5r2, Cd34,
Hif3a, Trank1, Hes5, Cdh12, Kcnc2, Apc, Jph2, 2810408A11Rik, Kifc2, Igsf9b, Apoc3, Tmem132d, Rims1, Nhsl3, Ttc9b, Spag5, Shank2, Fhod3, Lrba, Ubqln4, Tspan11, Pou6f1, Gm15542, Cdk16, Rab5c,
Cpne9, Crh, Nrxn2, Mafg, Mybpc3, Sox18, Wnt6, Srrm2, Neurl4, Dkkl1, Fmn1, Camk2g, Pwwp4a, Myo5a, Zdhhc8, Pcid2, Galt, Ankrd24, Atp11b, Gm3883, Nupr1, Exph5, Nlk, Epop, Adam33,
Proca1, Dab2ip, Megf8, Nav3, Dlg4, Dmd, Ankrd33b, Usp43, Psenen-ps, Srrm3, Id1, Slc6a7, Iqsec3, Adgrb1, Plekho1, Zfp423, Map1a, Kmt2a, Sst, Tmem215, Snhg11, H2-M6-ps, Mapk11, Tcf7l2, Osbpl10,
Chrdl1, Akap12, Adrb1, Incenp, Plec, Raph1, Catsperz, Ccl27a, Septin5, Ildr2, Atxn7l3, Vwa5b2, Hdac4, Adgrl1, Pamr1, Nefh, Tmem25, Cd209b, Wnk2, Aifm3, Kcnh5, Spock2, Cpsf4, Mphosph9, Tle3,
Kcnh7, Chd5, Dact3, St3gal2, Scube1, Adgra1, Gm15425, Sdk1, Pitpnm3, Tlcd1, Ppfibp1, Rasgef1c, Sox5, Npy, Cacna1g, Angpt2, Gabra3, Snx32, Rims3, Ntm, Mtus2, Tcap, Atp13a2, Pcdh7, Bmp1
